# CPC006 VCAP 6H-dl-pdmp-64.0

Organism: Homo sapiens
Source: Enrichr library LINCS L1000 Chem Pert
Set type: genes differentially expressed after treatment with a drug or compound
Resource: https://clue.io/

Up-regulated or higher (125):
- ABI2 (abl interactor 2)
- ABL1 (ABL proto-oncogene 1, non-receptor tyrosine kinase)
- ADAM10 (ADAM metallopeptidase domain 10)
- ADH5 (alcohol dehydrogenase 5 (class III), chi polypeptide)
- AJAP1 (adherens junctions associated protein 1)
- ALDH18A1 (aldehyde dehydrogenase 18 family member A1)
- ALG8 (ALG8 alpha-1,3-glucosyltransferase)
- APMAP (adipocyte plasma membrane associated protein)
- APOE (apolipoprotein E)
- ARHGAP28 (Rho GTPase activating protein 28)
- ASRGL1 (asparaginase and isoaspartyl peptidase 1)
- ATAD2 (ATPase family AAA domain containing 2)
- ATF2 (activating transcription factor 2)
- ATN1 (atrophin 1)
- AURKA (aurora kinase A)
- B9D2 (B9 domain containing 2)
- BATF (basic leucine zipper ATF-like transcription factor)
- BMP3 (bone morphogenetic protein 3)
- BTF3P11 (basic transcription factor 3 pseudogene 11)
- C5 (complement C5)
- CA12 (carbonic anhydrase 12)
- CASQ2 (calsequestrin 2)
- CAV2 (caveolin 2)
- CBFA2T2 (CBFA2/RUNX1 partner transcriptional co-repressor 2)
- CBLL1 (Cbl proto-oncogene like 1)
- CCL25 (C-C motif chemokine ligand 25)
- CD40 (CD40 molecule)
- CDC20 (cell division cycle 20)
- CDC25B (cell division cycle 25B)
- CDH3 (cadherin 3)
- CDHR1 (cadherin related family member 1)
- CDK2 (cyclin dependent kinase 2)
- CFAP45 (cilia and flagella associated protein 45)
- CHRDL1 (chordin like 1)
- CIZ1 (CDKN1A interacting zinc finger protein 1)
- CLCN7 (Cl-/H+ antiporter 7)
- CLPX (caseinolytic mitochondrial matrix peptidase chaperone subunit X)
- CLTA (clathrin light chain A)
- CNKSR1 (connector enhancer of kinase suppressor of Ras 1)
- CPA4 (carboxypeptidase A4)
- CRISP1 (cysteine rich secretory protein 1)
- CTF1 (cardiotrophin 1)
- CUL5 (cullin 5)
- CYP2J2 (cytochrome P450 family 2 subfamily J member 2)
- DBH (dopamine beta-hydroxylase)
- DCAF10 (DDB1 and CUL4 associated factor 10)
- DLGAP1 (DLG associated protein 1)
- DLGAP4 (DLG associated protein 4)
- DNAJC9 (DnaJ heat shock protein family (Hsp40) member C9)
- DNMT3L (DNA methyltransferase 3 like)
- DSG2 (desmoglein 2)
- DYRK1B (dual specificity tyrosine phosphorylation regulated kinase 1B)
- EDEM2 (ER degradation enhancing alpha-mannosidase like protein 2)
- EI24 (EI24 autophagy associated transmembrane protein)
- EP400 (E1A binding protein p400)
- EPOR (erythropoietin receptor)
- ERLIN1 (ER lipid raft associated 1)
- GAR1 (GAR1 ribonucleoprotein)
- GHR (growth hormone receptor)
- GMNN (geminin DNA replication inhibitor)
- GNB5 (G protein subunit beta 5)
- GPR12 (G protein-coupled receptor 12)
- GREM1 (gremlin 1, DAN family BMP antagonist)
- GTF2F1 (general transcription factor IIF subunit 1)
- GULP1 (GULP PTB domain containing engulfment adaptor 1)
- HINT1 (histidine triad nucleotide binding protein 1)
- HLA-DRA (major histocompatibility complex, class II, DR alpha)
- HOMER2 (homer scaffold protein 2)
- HTR3A (5-hydroxytryptamine receptor 3A)
- JUN (Jun proto-oncogene, AP-1 transcription factor subunit)
- KCNQ1 (potassium voltage-gated channel subfamily Q member 1)
- LMO4 (LIM domain only 4)
- MNAT1 (MNAT1 component of CDK activating kinase)
- MSH6 (mutS homolog 6)
- NAXD (NAD(P)HX dehydratase)
- NBR1 (NBR1 autophagy cargo receptor)
- NCR3 (natural cytotoxicity triggering receptor 3)
- NOTCH1 (notch receptor 1)
- NPM1 (nucleophosmin 1)
- NQO2 (N-ribosyldihydronicotinamide:quinone dehydrogenase 2)
- NRF1 (nuclear respiratory factor 1)
- PLSCR2 (phospholipid scramblase 2)
- PLSCR4 (phospholipid scramblase 4)
- PLXDC1 (plexin domain containing 1)
- PLXNA1 (plexin A1)
- PLXNB1 (plexin B1)
- PODXL (podocalyxin like)
- POLR2J (RNA polymerase II subunit J)
- POLR3F (RNA polymerase III subunit F)
- POP5 (POP5 ribonuclease P/MRP subunit)
- PPARG (peroxisome proliferator activated receptor gamma)
- PPFIBP1 (PPFIB scaffold protein 1)
- PRKCI (protein kinase C iota)
- PTK2B (protein tyrosine kinase 2 beta)
- PWP1 (PWP1 homolog, endonuclein)
- RBM15B (RNA binding motif protein 15B)
- RFPL2 (ret finger protein like 2)
- RFX1 (regulatory factor X1)
- RIMS2 (regulating synaptic membrane exocytosis 2)
- RRP8 (ribosomal RNA processing 8)
- SERPINB3 (serpin family B member 3)
- SKIC2 (SKI2 subunit of superkiller complex)
- SLC22A1 (solute carrier family 22 member 1)
- SLC27A3 (solute carrier family 27 member 3)
- SLC29A1 (solute carrier family 29 member 1 (Augustine blood group))
- SLC30A10 (solute carrier family 30 member 10)
- SLC38A6 (solute carrier family 38 member 6)
- SLC38A7 (solute carrier family 38 member 7)
- SNAPC3 (small nuclear RNA activating complex polypeptide 3)
- SNCA (synuclein alpha)
- SOD2 (superoxide dismutase 2)
- SPINK2 (serine peptidase inhibitor Kazal type 2)
- SPP1 (secreted phosphoprotein 1)
- SPPL2B (signal peptide peptidase like 2B)
- SQLE (squalene epoxidase)
- SRC (SRC proto-oncogene, non-receptor tyrosine kinase)
- SRGN (serglycin)
- SRPK3 (SRSF protein kinase 3)
- STX1A (syntaxin 1A)
- SYK (spleen associated tyrosine kinase)
- TAX1BP1 (Tax1 binding protein 1)
- TMEM230 (transmembrane protein 230)
- TRIM13 (tripartite motif containing 13)
- WSB1 (WD repeat and SOCS box containing 1)
- ZNF821 (zinc finger protein 821)

Down-regulated or lower (34):
- ABHD5 (abhydrolase domain containing 5, lysophosphatidic acid acyltransferase)
- ACOX1 (acyl-CoA oxidase 1)
- ADRA1A (adrenoceptor alpha 1A)
- AKTIP (AKT interacting protein)
- ALDH9A1 (aldehyde dehydrogenase 9 family member A1)
- ALDOA (aldolase, fructose-bisphosphate A)
- ALOX5 (arachidonate 5-lipoxygenase)
- ANO10 (anoctamin 10)
- ARL1 (ARF like GTPase 1)
- ATXN2L (ataxin 2 like)
- ATXN7L1 (ataxin 7 like 1)
- CD47 (CD47 molecule)
- CDV3 (CDV3 homolog)
- CDX1 (caudal type homeobox 1)
- CENPS (centromere protein S)
- CHD7 (chromodomain helicase DNA binding protein 7)
- CLEC1B (C-type lectin domain family 1 member B)
- CMA1 (chymase 1)
- CNOT4 (CCR4-NOT transcription complex subunit 4)
- COL18A1 (collagen type XVIII alpha 1 chain)
- COL4A6 (collagen type IV alpha 6 chain)
- EED (embryonic ectoderm development)
- FZD7 (frizzled class receptor 7)
- GPX7 (glutathione peroxidase 7)
- HFE (homeostatic iron regulator)
- HNRNPH2 (heterogeneous nuclear ribonucleoprotein H2)
- PMAIP1 (phorbol-12-myristate-13-acetate-induced protein 1)
- POLD4 (DNA polymerase delta 4, accessory subunit)
- QTGAL (queuosine-tRNA galactosyltransferase)
- REX1BD (required for excision 1-B domain containing)
- RNMT (RNA guanine-7 methyltransferase)
- SATB1 (SATB homeobox 1)
- TFDP1 (transcription factor Dp-1)
- WASHC3 (WASH complex subunit 3)
